Gene list: EYA3
Species: Homo sapiens
Database: Harmonizome dataset CM4AI KOLF21J CRISPRi Gene Perturbation Atlas
Description: EYA transcriptional coactivator and phosphatase 3. This gene encodes a member of the eyes absent (EYA) family of proteins. The encoded protein may act as a transcriptional activator and have a role during development. It can act as a mediator of chemoresistance and cell survival in Ewing sarcoma cells, where this gene is up-regulated via a micro-RNA that binds to the 3' UTR of the transcript. A similar protein in mice acts as a transcriptional activator. Alternative splicing of this gene results in multiple transcript variants. [provided by RefSeq, Sep 2013] (NCBI Entrez Gene Database, 2140)
Set type: gene perturbation
Association: gene-gene perturbation associations by differential expression of gene A following perturbation of gene B
Measurement: gene expression by RNA-seq

Increased expression (273):
MBOAT4, HAO2, VWA3B, PRSS38, ANXA8, ST6GALNAC1, WT1, CRB1, GC, DPEP2, RANBP3L, MAB21L2, PATE1, PRELP, CELF6, NDRG1, RHOXF2, IRAG2, OR51I2, F2, LITAFD, LAMB4, NKX3-1, OR14A2, CELF3,
LVRN, CYP2E1, NANOS3, MZF1, NXPH4, SPACA1, GPR52, FAM180B, PARP3, ZNF761, HBA2, PLVAP, FAM9C, SPAG8, NUSAP1, ZACN, MPL, UCN, TEX13B, CSNK2A3, CSTL1, FAM156B, LENEP, OLFM4, BSX,
CELA1, PCDH8, GPR21, KIF2B, MUC5B, HGD, SSTR5, SSTR1, SIRPB1, S100A3, CXorf65, ZNF560, RIMBP3C, GPR22, OR9H1, VXN, CCDC187, RTL9, GUCY1A1, SMIM40, VSIR, PTH1R, OTOF, GBP6, UNC93A,
DUSP29, ODAPH, SEPTIN12, SPMIP1, DRC8, CIMIP2C, LY6S, CIMIP7, PNMA6F, H2BK1, SERTM2, TRIM75, ARMH2, ROPN1B, PNLIPRP3, SPATA31C2, C1QTNF9, ZNF257, LOC124901449, TLR8, CYP3A4, HPR, CCR6, VSX2, NKX2-2,
PCDHA3, INSRR, GSC, RGS21, CEACAM8, OR1C1, SPATA25, ARMCX5-GPRASP2, C15orf62, CNTN6, NPIPB8, GPR85, TAS1R1, THOC2, LIPC, DNAH2, GRAP2, HBE1, MRLN, ANKRD63, CYSLTR1, CYP2A6, RTBDN, WFDC8, WFDC9,
EBF2, TFAP2A, OR6C75, PPY, PATE2, VTCN1, POTEF, DNAJC22, TSPAN32, KCNC2, GABRD, SLC6A12, CD244, ISL1, CCNI2, CSNK1A1L, LMX1A, C10orf105, CNGB1, TTC24, GCNT3, LRRC24, NOBOX, GSTA1, NT5DC4,
SEC14L3, TEKT1, FBXO40, TSEN54, SVOP, CRYBA1, C1orf105, TPPP3, ART1, ADRA1B, BPIFC, ZNF648, DEFB123, OR5A2, GALP, ANKRD30A, ADAM21, PLA2G1B, NEUROD1, CHRDL2, ZC2HC1B, OR52I2, IL10RA, CCDC87, TGM3,
PLSCR4, CLPSL2, NSG2, APOH, SPACDR, EPHB1, HSPB2, ERAS, SCUBE1, NEDD4L, SLC2A3, ABHD16A, BUB1B-PAK6, GTF2A1, RIPK1, PLEKHG3, MFAP3L, SNRNP35, WNT5A, KCTD2, EFTUD2, RAD51D, BCL9, SETD3, PPA1,
TMOD3, CACNA2D1, TUBB6, OCSTAMP, BBLN, NDST4, GH2, STOM, LSMEM2, ERICH1, LGALS3, CCDC34, KLHL32, TMEM248, SDS, NBPF10, SH3D19, UFL1, ZSCAN22, PCDHGA5, TLN2, EFCAB11, RALGAPB, TMEM31, PNPLA5,
TTC39C, ATP1A4, SPINK6, CHMP3, CDO1, CYP1B1, MYLK3, SHMT2, ADGRL3, SPRY4, COG8, BLTP1, LRRC39, GAL, STX12, HELZ2, GALK1, CACNG4, PLK2, SLC35F6, RSBN1, SRPX, ANKRA2, RELL2, FBLL1,
STAM2, RUNX1T1, SPIN1, CHRM5, INTS7, ATAD3B, ZNF76, INPP4A, TRHDE, SLC35G1, AMDHD1, GPER1, SUSD3, SAP30BP, MRPL23, AMBRA1, MYDGF, CRABP1, PITHD1, QSOX1, VGLL3, TPP1, USH2A

Decreased expression (146):
- UBTD2 (ubiquitin domain containing 2)
- SLCO2A1 (solute carrier organic anion transporter family member 2A1)
- NNMT (nicotinamide N-methyltransferase)
- LCNL1 (lipocalin like 1)
- IL40 (interleukin 40)
- GJD2 (gap junction protein delta 2)
- DDX11 (DEAD/H-box helicase 11)
- PRG4 (proteoglycan 4)
- ZNF469 (zinc finger protein 469)
- CD70 (CD70 molecule)
- GIPR (gastric inhibitory polypeptide receptor)
- RNF39 (ring finger protein 39)
- ARHGEF33 (Rho guanine nucleotide exchange factor 33)
- LDHD (lactate dehydrogenase D)
- LOC107986837 (uncharacterized LOC107986837)
- SOX21 (SRY-box transcription factor 21)
- SLC26A1 (solute carrier family 26 member 1)
- PGM5 (phosphoglucomutase 5)
- CHRNB2 (cholinergic receptor nicotinic beta 2 subunit)
- ADRA1D (adrenoceptor alpha 1D)
- CHRFAM7A (CHRNA7 (exons 5-10) and FAM7A (exons A-E) fusion)
- SSUH2 (ssu-2 homolog)
- PVALB (parvalbumin)
- DNAH14 (dynein axonemal heavy chain 14)
- COX7B2 (cytochrome c oxidase subunit 7B2)
- DEGS2 (delta 4-desaturase, sphingolipid 2)
- NTN5 (netrin 5)
- LYNX1 (Ly6/neurotoxin 1)
- C19orf67 (chromosome 19 open reading frame 67)
- SLC25A34 (solute carrier family 25 member 34)
- CTXND1 (cortexin domain containing 1)
- IFT70B (intraflagellar transport 70B)
- TNS1-AS1 (TNS1 antisense RNA 1)
- ETV3L (ETS variant transcription factor 3 like)
- TEX22 (testis expressed 22)
- STRC (stereocilin)
- TSLP (thymic stromal lymphopoietin)
- PEX10 (peroxisomal biogenesis factor 10)
- PTPN20 (protein tyrosine phosphatase non-receptor type 20)
- ALDOB (aldolase, fructose-bisphosphate B)
- EXOSC9 (exosome component 9)
- ERBB3 (erb-b2 receptor tyrosine kinase 3)
- WDR62 (WD repeat domain 62)
- KCNQ1 (potassium voltage-gated channel subfamily Q member 1)
- TWIST2 (twist family bHLH transcription factor 2)
- TMEM44 (transmembrane protein 44)
- EVA1A (eva-1 homolog A, regulator of programmed cell death)
- TWNK (twinkle mtDNA helicase)
- ITCH (itchy E3 ubiquitin protein ligase)
- SLC26A2 (solute carrier family 26 member 2)
- NFIC (nuclear factor I C)
- IFITM1 (interferon induced transmembrane protein 1)
- EYA3 (EYA transcriptional coactivator and phosphatase 3)
- SLC24A3 (solute carrier family 24 member 3)
- AKIRIN1 (akirin 1)
- PCDHA5 (protocadherin alpha 5)
- DCP1B (decapping mRNA 1B)
- CHRNA7 (cholinergic receptor nicotinic alpha 7 subunit)
- ECT2L (epithelial cell transforming 2 like)
- TMEM60 (transmembrane protein 60)
- MED12L (mediator complex subunit 12L)
- SEMA4G (semaphorin 4G)
- MVB12B (multivesicular body subunit 12B)
- LIG3 (DNA ligase 3)
- COX20 (cytochrome c oxidase assembly factor COX20)
- FADS3 (fatty acid desaturase 3)
- IFITM3 (interferon induced transmembrane protein 3)
- ANKRD13B (ankyrin repeat domain 13B)
- OGFOD3 (2-oxoglutarate and iron dependent oxygenase domain containing 3)
- GCH1 (GTP cyclohydrolase 1)
- CCDC183 (coiled-coil domain containing 183)
- SNAP23 (synaptosome associated protein 23)
- DELE1 (DAP3 binding cell death enhancer 1)
- ZNF774 (zinc finger protein 774)
- PLAC8 (placenta associated 8)
- C1orf226 (chromosome 1 open reading frame 226)
- CHCHD10 (coiled-coil-helix-coiled-coil-helix domain containing 10)
- C13orf42 (chromosome 13 open reading frame 42)
- ZFX (zinc finger protein X-linked)
- CRLS1 (cardiolipin synthase 1)
- GSTP1 (glutathione S-transferase pi 1)
- IFITM2 (interferon induced transmembrane protein 2)
- IRF2BP2 (interferon regulatory factor 2 binding protein 2)
- FANCD2 (FA complementation group D2)
- GTPBP2 (GTP binding protein 2)
- ANTXR1 (ANTXR cell adhesion molecule 1)
- MPZ (myelin protein zero)
- ZSWIM7 (zinc finger SWIM-type containing 7)
- KLK14 (kallikrein related peptidase 14)
- PTGDS (prostaglandin D2 synthase)
- TMEM190 (transmembrane protein 190)
- ZNHIT2 (zinc finger HIT-type containing 2)
- RRAS2 (RAS related 2)
- FRZB (frizzled related protein)
- PKIB (cAMP-dependent protein kinase inhibitor beta)
- MCAT (malonyl-CoA-acyl carrier protein transacylase)
- EPS8L2 (EPS8 signaling adaptor L2)
- BLOC1S5 (biogenesis of lysosomal organelles complex 1 subunit 5)
- ETV1 (ETS variant transcription factor 1)
- BEX5 (brain expressed X-linked 5)
- EXPH5 (exophilin 5)
- AP3D1 (adaptor related protein complex 3 subunit delta 1)
- LYRM2 (LYR motif containing 2)
- NUP88 (nucleoporin 88)
- LRIG3 (leucine rich repeats and immunoglobulin like domains 3)
- NLRX1 (NLR family member X1)
- PSMA4 (proteasome 20S subunit alpha 4)
- PABPC1L (poly(A) binding protein cytoplasmic 1 like)
- APEH (acylaminoacyl-peptide hydrolase)
- TPRG1 (tumor protein p63 regulated 1)
- NKD2 (NKD inhibitor of Wnt signaling pathway 2)
- MREG (melanoregulin)
- LDHAL6A (lactate dehydrogenase A like 6A)
- SSC5D (scavenger receptor cysteine rich family member with 5 domains)
- MEP1B (meprin A subunit beta)
- MATCAP2 (microtubule associated tyrosine carboxypeptidase 2)
- PCDH20 (protocadherin 20)
- ERCC6 (ERCC excision repair 6, chromatin remodeling factor)
- HIBADH (3-hydroxyisobutyrate dehydrogenase)
- LRRC14 (leucine rich repeat containing 14)
- TLR3 (toll like receptor 3)
- TMEM185B (transmembrane protein 185B)
- ANKRD11 (ankyrin repeat domain 11)
- DHRS13 (dehydrogenase/reductase 13)
- C3 (complement C3)
- TRIM58 (tripartite motif containing 58)
- HSD17B4 (hydroxysteroid 17-beta dehydrogenase 4)
- CUL4A (cullin 4A)
- NASP (nuclear autoantigenic sperm protein)
- NOS1AP (nitric oxide synthase 1 adaptor protein)
- ID3 (inhibitor of DNA binding 3)
- LIMCH1 (LIM and calponin homology domains 1)
- HNRNPU (heterogeneous nuclear ribonucleoprotein U)
- ZNF267 (zinc finger protein 267)
- REXO2 (RNA exonuclease 2)
- TMSB4X (thymosin beta 4 X-linked)
- MED20 (mediator complex subunit 20)
- TMEM114 (transmembrane protein 114)
- PARP2 (poly(ADP-ribose) polymerase 2)
- MRPL11 (mitochondrial ribosomal protein L11)
- TOMM22 (translocase of outer mitochondrial membrane 22)
- UBE4B (ubiquitination factor E4B)
- ZUP1 (zinc finger containing ubiquitin peptidase 1)
- HSPBP1 (HSPA (Hsp70) binding protein 1)
- ANXA7 (annexin A7)
- SPSB4 (splA/ryanodine receptor domain and SOCS box containing 4)
